# TMEM52

Organism: Homo sapiens
Source: Harmonizome dataset CM4AI KOLF21J CRISPRi Gene Perturbation Atlas
Set type: gene perturbation
Association: gene-gene perturbation associations by differential expression of gene A following perturbation of gene B
Measurement: gene expression by RNA-seq

transmembrane protein 52.  (NCBI Entrez Gene Database, 339456)

Increased expression (272):
CSRP3, CNTNAP4, CCL5, ZNF560, UCP3, HBA1, DSG3, PAX5, SLC22A13, LYVE1, CD300A, OLIG3, UCN3, HES4, DGAT2L6, NAPSA, TNFRSF13B, LRRD1, CARD18, GPR52, CTRC, PI16, ENTHD1, CELF3, RSPH6A,
AKR1C4, PRSS41, OLFM4, GRIA2, BHMT2, RPEL1, CSNK2A3, RNASE1, RNASEL, SMCO3, DYRK3, ANXA2R, KRTAP13-4, APOA5, CLEC2B, ICAM5, FAM216B, LBX2, TNIP3, TRPV5, PTGER1, GNAT3, GNAT1, LRRC10B, CD68,
C16orf86, S100A5, NPIPA2, SPINK14, SLC44A4, GALNT5, LY6S, ROPN1L, PNLIPRP1, CXCL13, SPEM1, RBL2, STMN4, MLN, TMPRSS4, SMPX, TNFSF8, SMTNL1, UGT2B4, ZNF728, TMOD4, SPEGNB, REELD1, CIMAP1B, MDFIC2,
RHEX, DIPK2B, RTL9, VEGFD, TOMT, GGTA1, FYB1, CES4A, HTR3E, GATA4, RUNX3, SPMIP10, TRIM67, TEX101, PCDHA8, CAPN14, OR4N2, FAM170A, ACTL8, LIPC, OR2A5, TAS2R31, BARHL1, C1QL2, MS4A5,
RNF183, ACE2, STARD6, VCX3A, C6, C7, ALG10B, PLD4, CCR8, RASAL3, C1QTNF1, NTRK2, ACSM1, ZNF843, KRTAP5-11, CLC, TBC1D3L, KLK11, OR56A4, KCNA6, DYDC1, KLK7, ASTL, KCNK4, SMYD1,
GABRD, HLA-DQA1, OR9Q1, MORC1, NACA2, CCL25, GNA15, CDC20B, LRRK2, HCRT, MFSD12, HKDC1, TAF7L, NPBWR1, IFITM5, CAGE1, ENTPD3, DRD2, VWA3B, AKNAD1, IL1A, ISLR, OTC, C11orf97, CLRN1,
CHI3L2, NOX1, CHI3L1, LAIR1, BAHCC1, NTSR2, WNT1, NAT16, TIMP1, ABLIM3, GCM1, MYADML2, FAIM2, TPSAB1, SLC17A3, GJC2, TSKS, AMDHD1, SDSL, BPIFC, THEM5, LRRC38, SEZ6L, OR52N2, FCER1G,
OR56B1, CYP2D6, TBC1D28, CSF3R, NOBOX, SHOX, OR14J1, DLX3, CLEC9A, TH, ACKR2, PXT1, FUT3, POU3F2, SLC38A8, RGS4, SLC38A3, LST1, NSRP1, LMO7, TOR4A, HENMT1, MOGS, CCDC97, PPM1D,
RSPH3, ZNF331, EPN2, GTF2A1, TLCD1, BPNT1, ARHGEF39, SAP18, TIFA, SPCS3, LIME1, THOP1, ZNG1E, MDC1, KLHDC9, BMP8A, OR14A16, ACACB, CLDN11, KLC3, CYSRT1, KCNE3, SMIM47, SYT15B, ZNF324,
ADGRD1, CSGALNACT1, ZNF853, DNAJC28, NOL7, EFCAB12, LTB, CEMIP, KIAA1755, OMA1, PTGES3, FAM177A1, DUSP11, PI4K2B, AGTRAP, GATM, COA4, RPAIN, PARVB, HTR3A, MGAT4C, DHX32, ID2, AGTPBP1, SP2,
FGF11, CRYBG2, DAZAP2, ALDH7A1, MON1B, SLC39A10, GNAL, TRIM2, MTIF2, AZIN2, ZC3H13, EFCAB7, DTD1, EZH1, SYT9, DMXL1, ZNF608, MARCHF7, IST1, PARPBP, IL10RB, RRS1

Decreased expression (134):
MESP2, TRAF3IP3, DGKZ, ADPRHL1, ANKRD63, SLA2, PHETA2, C1QL3, TUBB2B, RGS22, GTSF1, ARMC12, LYST, FNDC5, ADAM20, KCTD4, KCNIP3, DLX4, ARHGEF15, ETV2, ERAS, IZUMO1, FXYD2, APOA1, GALNT9,
MAG, YIPF7, NAT2, ETV3L, CCDC9B, FCRLB, CFAP119, GPR62, PENK, TMEM272, ERFE, TEX46, CPZ, STYXL2, PHF24, FBXL22, H3-7, SIAH3, ISL1, HAL, HOGA1, PLP2, CXCL5, ZNF501, ICMT,
CSE1L, CERS1, COG8, SCX, PPP1R37, SOX15, CRYL1, TMEM269, SPATA18, QPRT, HOMER3, CFAP300, FAM50B, NKD2, GAB3, WDR36, PCDHA6, LINC02762, CBR1, ART4, CENPC, NRXN3, SETBP1, SAMD4A, TUBB4A,
NBPF11, CDIP1, NOM1, SPEG, POLR2B, ZSCAN23, MOB2, NKX3-1, NME8, PHYHIPL, ANGPT1, NPAS2, WDR13, NCS1, VANGL2, BST1, PABPN1, HYAL1, FIGNL2, RPGRIP1, MEOX2, ZSCAN31, GYPE, BEAN1, DISP2,
SEMA4A, DNAJA4, EFR3A, ZNF385D, USP37, ARID1A, SPNS1, LSR, IQANK1, DYNC2H1, ZNF101, TMEM98, INTS14, EIF3C, ADAM17, TIMM17B, PIK3AP1, COPS9, XKR8, LSM14B, PPP1R8, XPO5, KIAA0040, DNAJC7, SRD5A3,
CACNB1, MARVELD1, PIR, BRAF, DNAAF5, C17orf100, NR4A2, HERC1, THBS3
